Myotonic Dystrophy 1 Vs Non-Myotonic Dystrophy Markers In Human Skeletal Muscle GSE48828
Mus musculus, Enrichr library HDSigDB Mouse 2021

Study: GSE48828
Set type: gene signatures collected for Huntington's disease research
Resource: https://www.hdinhd.org/

Genes (9):
Col4a3, Dync1i1, Sox6, Tuba1c, Pfkfb1, C1qtnf3, Hnrnpab, Slc38a1, Nnmt
